Organism: Homo sapiens
Source: Enrichr library LINCS L1000 Chem Pert
Set type: genes differentially expressed after treatment with a drug or compound
Resource: https://clue.io/

Up-regulated or higher (166):
ATP11A, TAF4, ADRA2A, SH3BP5, UBQLN2, PPP6C, CD59, BCL10, NABP1, EIF1AX, CLIP1, ARRB2, EMC7, HSP90B1, PRCP, DDX18, HNF4G, H3C11, PSIP1, ANP32A, CLDN7, REEP5, F11R, CACNG5, C1QA,
DCAF11, SFN, GABRB3, ENPP1, AP2S1, ABCA5, FAM149B1, AQP1, COBL, CCR9, DAZAP2, ESR1, ARC, BCKDK, GYS1, CEP72, C11orf71, CIRBP, GRID2, ELAVL1, WASHC3, DHRS7, ETF1, ARL4C, ANGPTL2,
CDC14B, FBLN1, ATP1A1, NOP16, CD244, HCG4, ENDOU, TBC1D1, ACTG1, AKR1B1, ZNF91, ERLIN1, CEP83, FBXO9, IGHM, NOS3, NPM1, ADCY2, DPM2, AGO2, CACNG4, ADCYAP1, VWA7, FAIM, CPOX,
SYK, CELF3, CARMIL1, JPT2, FOXC2, UCP3, HDAC6, NPAS2, APBB1, ERG, ATP1B2, CD207, GTF2H2B, HEMK1, EPB41L1, NREP, CENPS, ZNF862, TCP10L3, HMG20B, FBXL12, ILK, HNRNPAB, CBX3, CUL9,
C2CD5, C11ORF48, C5, NUP62, BCR, UBE2C, CD40, MELK, ANXA4, CCDC59, HSPH1, GK2, OR2B2, PHKB, CDH3, ACSF2, CERS4, ATXN1, BSPRY, ZNF586, ARID5B, NUSAP1, ADH5, C6orf47, ASMTL,
ZWINT, CDHR1, CPS1-IT1, AMDHD2, KCTD5, ABCA6, ATXN10, RBPMS, CFH, DICER1, BAP1, EZH2, MNAT1, NR2E3, CDKN1C, COPZ2, LOXL3, HGD, CCL25, CPS1, GABRA3, BTBD2, TMCO1, ADRA2B, HCFC2,
HSD17B11, TSKU, ATP5F1D, CST8, PHGDH, FLAD1, CASP6, ASRGL1, DLEC1, APOC1, SMNDC1, SLC27A3, HLA-DRA, TRIM13, DCTD, BID

Down-regulated or lower (87):
ZNF79, AICDA, OXCT1, CCL22, GGA1, CD164, BLNK, CD7, ZNHIT6, ZNF783, IQCK, CDK10, BNC2, GZMK, AAMDC, LYRM1, BHMT2, ACAA2, EGFR, GAPDH, CANT1, DMD, ERG28, GTF2E2, CDC16,
YWHAH-AS1, AMOT, GYPA, CAMK2B, KDSR, ASB1, ADRA1A, FERMT2, TP53BP1, ACAT2, GOLPH3, ECEL1, FH, SPDL1, BCKDHB, COLGALT2, CTNNA1, ELAVL1, CD247, FLAD1, ADCK2, RETREG2, CTAG2, FOXG1, WASF3,
NUP133, ABCC6, AKTIP, GALNT1, DKK3, BUB1B, ANKRD1, ANGEL2, APC2, CHIC2, DAXX, HAVCR1, ESR1, LRRC41, BBS4, ABCC3, ZNHIT2, PPP1R17, IL16, CX3CL1, ADO, JMJD7, DTNA, GRN, GORASP2,
ASGR1, EIF1, EPB41L1, COPB2, CEP164, P4HA2, TSPAN3, ODR4, MPP3, CLEC5A, BLOC1S1, HEBP1

Gene list: CPC003 HA1E 6H-puromycin dihydrochloride-10.0
